Organism: Homo sapiens
Source: BioGRID ORCS
Library: Avana (CRISPRn, knockout, Cas9)
Format: Pool, negative selection
Genes scored: 17670
Analysis: CERES
Hit criterion: Score.2 (FDR) < 0.05
Study: Meyers RM (2017), PMID 29083409

Hits (1950):
POLR2L, PSMD7, POLR2I, RPS20, CCT4, CDC45, PSMA3, TBC1D3C, EEF2, BUB3, GINS2, VPS25, RPL23, SS18L2, RAN, SPC24, FARSB, RPL10A, CDC16, PLK1, SNRNP200, LSM2, PHF5A, NIP7, LUC7L3,
SARS1, POLR1C, PSMA6, HNRNPK, SNRPD1, DDB1, FAU, PPWD1, PRPF19, RPL12, COPB1, CHAF1B, INTS11, EIF2S1, RACK1, PSMB3, BUD31, RUVBL1, GUK1, PSMB4, WDR43, MED30, DBR1, RNGTT, YARS1,
RPL37, TOP2A, RPS6, ESPL1, RPL18, PSMA1, NSF, RFC2, XRCC6, SMU1, RRM2, POLR2B, WBP11, KPNB1, PSMD14, POLR3A, PELP1, CCT3, ANAPC11, NCBP2, PRPF8, PSMG4, ETF1, SRSF2, ANKLE2,
NEDD8, SNRPE, PCNA, EXOSC8, CDK7, ECD, RPS29, NUDT21, VCP, SF3A1, SNRPD2, ZPR1, SPOUT1, SMC2, ALDOA, UTP4, POLR3K, PDRG1, RPS9, NOL10, TRMT112, SNAPC1, CDC123, SNRPA1, PSMA2,
NARS1, RPS11, WEE1, MED11, SF3B4, CDK1, INTS9, TIMELESS, RNPC3, MYC, PSMA5, XPO1, RPL4, SNRPB, LONP1, CDC23, TUBGCP2, POLR1A, AURKB, MASTL, ALG2, RPP21, XAB2, PSMB5, PSMB6,
CIAO3, DPAGT1, ARL2, NELFB, CHMP6, NUP93, TARS1, MMS22L, SOD1, RBM22, QARS1, AIRIM, PAFAH1B1, PRPF31, DYNLRB1, EIF3D, EIF4A1, NACA, POLR2E, KARS1, CWC22, EIF3E, DTL, SNAPC5, GPN1,
PUF60, RPA1, TRRAP, SEC13, RPL27, KIF11, NUP43, TSR1, SEC61A1, CCT2, DDX49, TTC27, SFPQ, BUD23, SRSF7, TCP1, POLR3H, TRNT1, TUBB, GPN2, CLNS1A, PSMD3, ELL, DHX37, POLR2J,
PSMD6, POLE2, UTP15, POLR2A, U2AF2, CDC27, CARS1, COPB2, TXNL4A, PFDN2, RPS16, TOP3A, TOMM22, HSPA9, SNRPG, AARS1, IARS2, TIMM10, DDX47, MAK16, SUPT5H, POP5, DUT, INTS3, SNRNP25,
RFC3, RPLP0, PRC1, ALG11, NFS1, DDX55, PRELID1, RPAIN, RPS13, UBTF, PRMT1, DNAJC17, MCM2, GTPBP4, LTO1, RBM8A, SBDS, EIF3A, ZNF830, CLTC, MTBP, LYRM4, GAPDH, GINS1, COPS6,
SDE2, EIF1AD, MED8, UBL5, DDX54, SNAPC3, RPL26, RPL14, EIF3CL, SAE1, PMPCA, VARS1, LSM8, EIF3I, PSMD4, UBE2I, SNU13, NOC4L, LRR1, NOC3L, ISCU, CDIPT, WDR82, CDK9, TRIAP1,
TXN, RCC1, RPS24, CTCF, SF3A2, SUPT6H, WDR74, MCM7, PSMA4, DDX56, NOP10, OSGEP, ATP2A2, HEATR1, TAF6, EIF3G, RSL1D1, ZMAT2, FBL, CDCA8, NUP133, BRF2, HNRNPH1, EPRS1, TNPO3,
SF3B3, PSMD13, UBR4, RPL5, RMP64, POLR2D, SNRPF, RPS19, BIRC5, POLD3, PMPCB, COPG1, CPSF1, HYOU1, EIF3B, SPC25, PRPF6, RPN1, NOP58, NOP56, NEDD1, COPS3, DHX33, GTF2B, PPP1R2,
MDN1, SLU7, NCBP1, EFTUD2, SLC39A7, METTL16, RBM14, DHX15, DONSON, RPL7, TBCB, NAA50, SMG1, COPS5, RPS25, PWP2, DDX41, SRBD1, RPS18, IARS1, WDR18, CIAO1, PDCD2, RPL32, NCAPD3,
CHEK1, PSMC5, RPL35, RPS28, SBNO1, ANAPC2, PRPF38B, RPL8, CHMP2A, BMS1, GRB2, NIFK, TARDBP, RAE1, PSMC3, NUTF2, CDC5L, RUVBL2, MTOR, NCAPG, HSPD1, NUS1, DAD1, MSTO1, USP36,
POLR2C, RPS3, RRP12, ZNHIT2, WDR77, UFM1, POLR2G, POLE, UBE2M, NOP2, RABGGTB, CDC20, CDAN1, RPL24, NOL9, RPP14, POLR3B, DYNC1I2, CDT1, PMF1, ACTL6A, CDC42, LSM7, WDR55, RPL11,
SF1, COPA, EIF4G1, RPL3, NOL6, NAT10, YARS2, BUB1B, ELOB, IMP4, NUP85, RRN3, DDX10, SSU72, CRNKL1, FCF1, PHB1, RRM1, CHMP5, CENPK, UTP18, PAK1IP1, COPZ1, URB1, POLR1B,
TBC1D3H, PDGFRA, DHDDS, SNF8, PSMD11, MCM5, RACGAP1, TUBG1, RPS17, TONSL, PFDN6, RPA3, SYS1, FOXD4, PAM16, NSA2, CHERP, RPL27A, PDCD11, RPS14, HSPE1, DYNC1H1, SRSF3, ORC6, GTF3A,
PSMB7, DHX8, ZBTB11, RPTOR, RSL24D1, TOMM40, ALG14, CDC6, UBA2, POLD1, AHCTF1, WDR5, MARS1, DARS1, CPSF4, GPS1, NAA15, EIF4A3, HSPA5, PRIM1, TRAPPC1, CNOT3, RPS15A, SNUPN, SPCS3,
DCTN5, CKAP5, CCNA2, CCNH, GPN3, EEF1G, PRPF38A, RFC5, CSNK2B, IPO13, MED4, GEMIN5, DNAJC9, NAE1, SSRP1, COPS4, PRMT5, KIN, CRCP, GTF2E1, NDC80, RPAP1, SF3B5, ELP5, POLR3F,
BYSL, RPP40, SMC3, PABPN1, ERH, SRSF1, RPL19, JUN, MIS18A, TAF5, SAP30BP, PSTK, AFG2B, SLC7A6OS, DCTN6, NOB1, SMN2, RABGGTA, TRAPPC3, SNRNP35, MED1, NUF2, NAPA, RNPS1, INTS1,
USP5, ABCE1, INCENP, MEPCE, ARIH1, THOC7, CFAP298, NAA25, GRPEL1, NVL, SRRM1, SNRPC, SEH1L, SNAPC2, EIF3M, RPL38, EIF5, SNW1, CCT6A, ECT2, AFG3L2, RPL23A, TAF8, RPS12, CENPW,
PSMD1, PSMD12, MAGOH, NCAPG2, UTP20, SAP18, SRP54, ELP6, GGPS1, PPP1R8, NPLOC4, CENATAC, CHAF1A, CENPN, SF3B2, LETM1, PCID2, HARS1, BANF1, SMG6, H3C15, RPL9, USPL1, PKM, CLP1,
PPA1, TRAPPC11, ACTR2, RPLP2, TBCC, CIAO2B, EXOSC2, TTK, ISY1, PHB2, MPHOSPH10, ELP1, LSM3, SF3B1, PPP1R12A, WARS1, RPL7A, NOP16, MNAT1, U2AF1, LSM6, PSMC2, URI1, MED22, NLE1,
RBM25, RPS7, HAUS1, TAMM41, ACTR1A, SART3, RAD21, RPP30, GTF2H4, SNRNP27, ELP3, DSN1, COPE, PTPMT1, CHMP4B, TAF1C, VIRMA, SYF2, EXOSC4, DDX42, TBCA, NOP14, RFT1, FEN1, RPL17,
PABPC1, PSMA7, URM1, WDHD1, ELAC2, GINS3, EP300, SNRNP70, PELO, EIF2B2, RBM39, WNK1, PPP2R1A, NRF1, PPAN, NXF1, NOP9, EBNA1BP2, SNRPD3, EIF3H, GBF1, ATR, ALG1, SEM1, RTCB,
POLR2F, XPO5, CHCHD4, CHD4, POLR2H, U2SURP, PIK3R4, SMC4, EIF2B3, JAZF1, GTF2A2, FNTB, EP400, TTI2, DPH3, VPS28, NMT1, RPL28, PPRC1, ATP1A1, NUP205, RPA2, RBMXL1, NDC1, CSE1L,
SACM1L, PSMG3, TLN1, TOPBP1, RMI1, CPSF2, HNRNPL, ILF2, NOM1, RPL18A, DHPS, NCAPH2, ARMC7, TRAPPC8, EXOSC10, RANGAP1, EXOSC6, PPP1R7, MED26, UQCRH, RPS15, POLR1H, MED17, RPS27A, GSPT1,
TTC4, MED9, NUP214, VRK1, PLA2G10, MRPL57, NMD3, YJU2, GINS4, TEX10, TANGO6, DNAAF10, EIF2B4, PREB, IPO11, GARS1, IMP3, LARS1, RPF2, TARS2, ANAPC4, BRIX1, XRN2, ARCN1, CAPZB,
WDR3, KRI1, LSG1, PGS1, SMG5, RRS1, MRPL33, ICE2, PLK4, HNRNPU, RIOK1, RPL15, CHMP3, SYMPK, PSMC6, PSMC1, UFL1, RAD51D, PTPN23, TIMM17A, DDX51, DTYMK, RBM48, MARS2, SUPV3L1,
NFYC, MLST8, GEMIN4, RPS3A, MED6, SRP72, BRD4, CPSF3, HAUS5, UPF2, CUL1, IK, PES1, CDK11A, RBM17, TICRR, UBA5, KRR1, CDC7, FDXR, LSM4, NCAPD2, EIF4E, UTP3, MRPS21,
POLA2, GNL2, SASS6, NRBP1, WDR75, YRDC, ZNF207, EIF3F, PGAM1, PCBP1, METTL14, MMS19, H2BC11, COG3, NUP98, MCM4, RBM28, FIP1L1, POLR3C, ACTB, CDK2, CENPA, PSMD2, POLR2K, PSMB2,
HIRA, NOL7, ZC3H8, RPAP2, CTDP1, SF3B6, NHLRC2, PPP1R10, KCTD10, TUT1, PCBP2, THOC1, ERCC2, NUP107, SMARCB1, SKP2, KAT8, HGS, WDR12, RPL6, TMA16, HYPK, SF3A3, NUP160, GEMIN6,
KTI12, TMED7, SHQ1, KCMF1, TBCD, C19orf53, RPL37A, CCT8, IPO7, UFD1, CIAPIN1, NUP54, POLR1E, GPX4, INTS5, KIF18A, KRABD5, BORA, CCNK, CTNNBL1, ST20-MTHFS, ROMO1, RAD51, MIS12, ANAPC1,
TXNRD1, POLR1F, RICTOR, ABCF1, HINFP, EIF5A, RBBP5, USP8, ILF3, AK6, DDOST, EIF4G2, CEBPZ, OIP5, AURKA, TAF7, EAF1, RPL13, EXOSC5, SPRTN, SGO1, HNRNPM, VPS36, RPL36, PLRG1,
EXOSC3, SRSF11, CUL2, PAF1, UBC, CCT5, CDC73, HMGN2, DOHH, RGPD6, METTL3, DCTN3, BRCA1, HNRNPC, SUPT16H, UTP25, RRP15, MRPL21, VPS13D, SRP19, RBM19, KIF23, OSTC, NOLC1, INTS14,
ATP6V0C, ZMAT5, 729574, PRPF4, TSEN54, SERBP1, SRP68, BCLAF1, RRP1, DHX9, SEC61G, POP7, CMTR1, RNMT, ENO1, RPSA, CSTF3, COPS8, MRPL10, BRF1, PAXBP1, PI4KA, TOMM20, MRPL27, INTS6,
DDX18, CNIH4, DNM2, NUP155, AFG2A, TSG101, UPF1, EFL1, TOE1, WTAP, NOL12, NUP62, POLR3E, NUBP2, ARF4, AQP7, TELO2, CHCHD1, THOC5, RPLP1, EEFSEC, SENP6, MTREX, CTU2, PPIL4,
UBAP1, PCF11, SEPSECS, RPS2, PPP6C, CDK6, LTV1, PPP4C, MTPAP, NDUFAB1, ZNF559, DNAJC19, MAD2L2, HSCB, VMP1, EEF1A1, RPAP3, RBBP4, RPS23, ARGLU1, SMG7, VHL, TERF2, PIK3C3, RPS8,
AGAP6, KAT5, INTS4, GTF2F2, SDAD1, STX18, TFDP1, TUBGCP4, FNTA, AQR, DNM1L, TPI1, POTEG, MRPL38, PSMC4, DNAJC11, MCM6, TICAM2, YBX1, MOCS3, DDX11, NOTCH2NLA, TXNL4B, PNO1, INTS7,
RRP7A, EIF2B5, POLR3D, DMAP1, BANP, TINF2, GTF2H2C, XRCC3, TRAPPC5, GNB1L, CHORDC1, LSM5, GTF2E2, SKIC8, ARPC3, METAP1, GTF3C6, GRWD1, POLD2, MRPS14, SNIP1, YKT6, CACTIN, LRPPRC, RUMY2,
LRRC37A3, CDC37, HDAC3, NDOR1, RCL1, PPIH, GPR61, TRAIP, HJURP, FOSL1, CHMP7, DDX59, UBE2L3, SMNDC1, RPL31, RBBP6, NAF1, TOP1, MYBBP1A, ANKRD20A2P, EEF2KMT, TSPYL5, GJA3, ESS2, ANAPC5,
TTI1, DHX16, PNPT1, MED18, RTF2, AARS2, TUBGCP5, PTCD3, CTDNEP1, SRP9, NELFA, EIF4B, FMC1-LUC7L2, ELP2, DNAJA3, VPS41, NCKAP1, INTS8, POP1, MRPS23, EIF3L, TIMM13, RINT1, C1QBP, THOC3,
SGF29, ESF1, STX5, TTF2, BOP1, BARD1, SNRNP40, DCTN4, OR11H1, EIF6, COX7C, CEP192, ARPC4, XRCC5, TFAM, EWSR1, TWIST2, GFER, EXOSC9, HAMP, MRPL43, ORC1, GMPPB, ZNG1B, MED21,
C1D, ACTR8, PTPA, TRAPPC4, EXOSC7, RAD17, HSPE1-MOB4, THG1L, MAU2, AGAP5, SNAPC4, CFAP20, CCDC59, DICER1, TAF2, PFDN1, UTP11, PDAP1, ZNHIT6, ORC5, GGTLC2, SFSWAP, EXOSC1, RPS19BP1, EEF1B2,
VPS51, NUP88, MRPL45, RTRAF, CDC40, NKAPD1, CEP43, MRPL12, ZCRB1, PFN1, SPATA31A6, HAUS6, HECTD1, METAP2, NRDE2, PPP2CA, EARS2, CTR9, MRPL53, SRP14, UBA3, FAM133B, MIS18BP1, FTSJ3, MFN2,
CAP1, TWNK, IFITM3, NFYB, RHEB, SNRNP48, DDX24, TMEM258, VPS35, INTS13, NUP58, GOLGA8K, RAD51C, MRPL15, GSTT2B, SRPRB, GOSR2, CSTF1, PHAX, POLRMT, COG2, TPR, ODR4, TIMM23, SKP1,
BRAT1, RPL7L1, GTF3C5, ATP5MF, STRAP, MED10, C19orf25, BRCA2, ZNF492, SPCS2, H2BC13, TERF1, NUBP1, FAM86B1, PNKP, NDUFS5, IPO9, LSM11, E4F1, EXOC4, NSMCE1, KLC2, FERMT2, OR4F4, TSEN34,
KANSL3, TAF10, UTP23, FARSA, FAM25G, SMARCE1, RBBP8, PDE4DIP, NSMCE3, WDR70, MRPL18, ATP6V0B, MRPL14, SEC16A, COPS2, RPS5, WDR46, TIMM44, INTS15, SART1, URB2, CCDC174, SUMO2, SNRPB2, DDX20,
SKA3, RAD9A, NHP2, MIB1, CNEP1R1, COX17, NUCLEOLIN, KRTAP4-2, COQ4, SLC35B1, MRPS11, INTS2, SHOC2, GCN1, RBFOX2, LINC03124, FXN, SIN3A, GTF2H3, INTS10, CTU1, GTF3C2, PTPN11, CLSPN, UTP6,
MRPL41, GLE1, PPIE, GFM1, LCE1C, HSD17B12, NR2C2AP, GOLGA6A, DIMT1, TNNT2, ACTR10, TIMM29, NOP53, PRPF3, PSMG2, DDX6, MED20, RCC1L, MRPL4, XRN1, PITRM1, BDP1, NUDC, RARS1, RNF4,
DENR, BNIP1, KPNA6, OR5K2, RPN2, ZNG1C, PDS5A, DDX23, ALG1L1P, TUBA1C, DIS3, MCM3, SRFBP1, CCNB1, FBXO5, ISCA2, STAG1, MAD2L1, TAF1B, ZBTB7A, MRPL9, TPX2, THAP1, LENG8, CFD,
MRPL16, MAPKAP1, E2F3, MRPS12, NDUFB4, ATP5F1E, DAP3, EPN3, MRPS24, CREBBP, TADA3, TRMT5, PWP1, TBL3, ACTR6, ATP5F1D, PGD, TSEN2, ZWINT, RPE, ANLN, CMPK1, NELFE, MRPS16, YEATS2,
RPL41, POP4, NSRP1, MCMBP, UBE4B, CXXC1, TUBB8, MED7, ATP5ME, CEP131, ZNHIT3, ATP5F1B, UVRAG, GTF2A1, GEMIN7, VPS33A, CRLS1, ADRM1, PTK2, RPF1, TUBE1, CCDC86, SRSF10, CWF19L2, MRPS25,
ANAPC15, SINHCAF, MRPL39, PDCD5, GTF3C1, EMC3, APC, POGZ, WDR1, MRPS5, RIOK2, SMC5, MRTO4, UQCRC2, MRE11, RANBP2, IFITM2, THOC6, TGS1, CPSF6, WDTC1, CENPC, NUP35, PYM1, DOLK,
RBM42, PC, CYCS, RPS27, MRPL3, RHOQ, RAB7A, CYC1, FOXD4L6, NSL1, ATP2C1, AATF, RPL22L1, RTTN, FARS2, RPL34, SUGP1, PARN, NOL11, USP39, PPIL2, STIL, TIPIN, HLA-C, CENPE,
NDUFAF3, H2BC4, GNAI2, SET, H3C13, MIPEP, PNN, TBC1D3B, CENPT, TBCE, UBALD1, NAA20, RNF40, SYT15, THAP11, STON1-GTF2A1L, ADAT2, CNOT1, BCAR1, FAF2, SCFD1, RNF20, PRPF40A, SERPINB6, ARMC5,
EIF2B1, DHX36, QRSL1, GAR1, ZC3H18, SETD1A, MST1, ACIN1, TUBD1, GMPPA, RPL30, CRACD, SOD2, NEMF, OR7A10, CDCA5, ZNF317, ACTR1B, WDR24, AKIRIN2, MANF, E2F6, NBPF3, MRPS35, GNB1,
OLFML3, TTC1, WDR73, THAP12, ARF1, PRRC2A, COX15, ITGB1, ZNF254, RPP38, VPS37A, GALP, DERL2, LSP1, RPL17-C18orf32, OPA1, MED19, MYADM, CDC26, COX18, KRT8, MRPL2, ZNF676, PSMB1, GPAT2,
TPT1, MYO1H, DDX21, AP2S1, ATP6V1A, GTF3C4, XRCC2, KDM8, DRG1, ISG20L2, ATF4, ATRIP, TSSK3, ANAPC10, LARS2, GNL3, INS, NPIPA5, MVK, TADA2A, PDCL, ACTG1, EXOC1, SRF, DNTTIP2,
TIMM9, UQCRQ, PPIL1, NOPCHAP1, WDR25, TRMT10C, MRPL55, VPS29, TUBGCP6, MRPL49, CAMSAP2, SAP130, REV3L, MRPL20, MARK2, UBA52, KNL1, ELOA3BP, SDHD, NPM1, UFC1, PPP4R2, ZFP69B, DR1, MFAP1,
CENPH, NOC2L, DCTN2, NOL8, TSC22D2, RFC4, ZNF253, KCNA10, RBAK-RBAKDN, DPH1, SSB, SURF6, ERVW-1, NSUN4, SLC25A10, CCND1, INO80, NUCB1, MRPS6, ZCCHC9, NCAPH, MZT1, CCAR1, NPEPPS, LAMTOR2,
CRIPTO, ESPN, ATXN7L3, TMEM240, KLF16, SLC25A28, FSAF1, RPS21, ZNG1E, SON, PPY, RPL29, MRPS18B, IFT70A, KAT2A, H2BC14, GABPB1, MRPS7, COA7, OR4K1, MTRNR2L8, DDX19A, NBEAL1, TAF1A, RPL13A,
CBFB, SRSF6, ZBTB17, NFRKB, BTF3, TAF1D, SDC1, DDX27, ZBTB35, DDX52, PPA2, PHF12, AASDHPPT, PDCD6, ATP5F1C, TMX2, INTS12, MAT2A, TFIP11, TPRKB, SURF4, PPP1R11, ORC4, AP2M1, ZNF629,
ARFRP1, ITGAV, BRPF1, EMC1, ZNF442, LPAR1, PPM1J, MED28, HAO2, ARL4D, SLC25A26, NFATC2IP, MRPS22, DPH2, UCHL5, RARS2, COX5A, FAM32A, MYCBP, ARPC2, HAUS4, DBF4, MRPS27, BRK1, CAND1,
EML6, MCM3AP, YEATS4, SEC62, UGT2B11, PCSK9, USP7, NELFCD, TADA1, SPDL1, SRRT, OTOP1, USP10, C9orf78, BECN1, LSM10, FDPS, SRPRA, OR4A47, VARS2, RAF1, MRPL35, MRPL34, TSFM, MICOS10,
NPB, SUGT1, H2AC13, EPOP, STRIP1, YPEL1, AURKAIP1, MED29, KIFC2, MRPL54, YTHDC1, RAP1A, TFB2M, NPIPA1, MRPL19, ERCC3, TEKT2, ETFB, NR0B2, PPP1CB, HMGB1, IFNLR1, C1QTNF4, AHCYL1, PRELID3B,
UQCRFS1, YJU2B, ADNP, OR1D2, SLC2A1, KDSR, TUBGCP3, KRT18, AIP, DDX5, LSM12, CENPL, KLHL11, OR1J1, CINP, PSMG1, COX6C, NDUFAF8, PSMD8, OR7A17, PRKAR1A, ARRB1, PRKCE, ZW10, DDX17,
HS6ST1, AGO1, KPNA2, DROSHA, DCTN1, EXOC3, TVP23C, ACTR3, BCAS2, DCLRE1B, AAMP, SUPT4H1, MRPL36, CNN2, ILK, P3H1, TAF4, PDZK1IP1, NBAS, NIPBL, SHB, ZNF382, PEF1, WBP1L, SLC7A8,
PRKRIP1, CYFIP1, ARGFX, CEP97, TEAD1, FGFR1, RASL10A, PARS2, HARS2, H2AC4, RTF1, PALM2AKAP2, SAMM50, GTF2H2, EIF5B, DNLZ, CASC3, UFSP2, SCD, FBLIM1, ERAL1, CCNC, PYURF, TXNDC17, NRAS,
ITGB7, CUL3, SOX10, VPS18, PPP1CA, GSX2, SPDYE2, PPARGC1B, METTL17, MRPL28, MRPL50, HAUS3, LARP1, YY1, LAMTOR3, CHRND, H2BC3, IHO1, PFDN5, TRIP13, DNAJC8, STIMATE-MUSTN1, WWTR1, PDCD7, DHX29,
ABHD11, TMED8, LRRC37B, ANAPC13, MRPS2, YME1L1, NPAT, VPS72, ABHD17A, IMPDH1, BUD13, PRORP, SETD1B, NDUFA11, DNM1, ARHGAP9, SETD2, HNRNPCL1, CRKL, COASY, CHGA, NSMCE4A, ATP5IF1, KRTAP9-4, RRP36,
ALYREF, RCOR1, GOLGA8N, YPEL3, MED27, ACTR5, H2BC6, SMARCA5, WDR83OS, DLG1, TAF6L, CMIP, VCL, GON4L, SSBP3, OGFOD1, NBPF11, MIEF2, PPP2R3C, TRNP1, CCDC43, H2BC18, ZSWIM7, MTRNR2L1, HMGCS1,
UBE2D3, METTL23, SP2, FCGR1BP, FNBP4, ZNF14, OR4S1, ATP6V1B2, BHMT2, CTPS1, TMEM82, ZNF407, OR2T33, NDE1, ZNF335, MRPS10, ZNF593, KANSL2, EIF1, NDUFB8, IYD, SMC6, ZC3H13, ZSWIM8, COX10,
VEZT, NDUFB7, SPRR2G, YAE1, MIOS, SEPHS1, FRG2, CFAP144, AHR, NFKBIE, MSRB1, XYLT2, HSF1, STRN, PYROXD1, H3-3B, MRPL17, ZFP36L2, PDPK1, POLR1G, CXCL14, AHCY, DNAJC13, SNAP29, CYS1,
MAPK1, MRPL32, UGT1A8, BCCIP, PSAT1, ATP6V1F, RBM33, SLC25A34, EFR3A, DDX46, TADA2B, GTF2H1, ZNF816-ZNF321P, ZACN, PEX11B, CCP110, YPEL5, CCDC144A, EEF1E1, MINDY2, SNRPA, HNRNPR, TEDC1, ZPBP2, ZNF511,
DARS2, NUDT4, GAS2L2, MYH9, TUBA1B, TAF3, MRPL13, CENPS, NSMCE2, GARIN5A, SSH1, ZNF284, BAP1, PRAMEF17, RAD54L, CKS1B, LAMTOR4, SUPT20H, TBP, MRPS31, TRPV3, NDUFS2, TRIR, ATL2, PDE12,
USP37, CFAP57, CLDN6, MRGBP, MBTPS1, OTUD3, ALG5, TIMM22, EXTL2, TSHB, CDH26, CADM4, QRICH1, ADPRS, AKR7A3, TAF5L, DPH6, CPE, RTEL1, SETD5, KRT10, PREX1, MRPS9, TMEM201, TFPT,
MYBL2, H2AX, OVGP1, ZFP36L1, OR2T29, MEN1, KDF1, RAB6A, ANKRD52, SCNM1, POTEC, ADSL, TIMMDC1, GSDMA, RAB4A, CRYBB3, PRPF18, MCL1, SKAP1, RRAGC, BTBD9, SNAI2, NOMO3, BTF3L4, LIMS1

Screen: Cell-essential genes in 42-MG-BA
To identify gene hits at an FDR < 0.05, ORCS estimated FDRs for the CERES Avana dataset using customized gold-standard positive and negative sets of genes. The custom positive set included genes essential in at least 90% of cell lines in both the CERES Avana dataset (PMID:29083409) and the 10 lines included in Bertomeu et al. (PMID:29038160). The custom negative set included genes essential in zero cell lines from one of the two datasets and in <=10% of the other dataset.
Cells: 42-MG-BA (Glioblastoma Cell Line)
Setup: Timecourse, 21 Days
Phenotype: cell proliferation
